# Cortisone-206 mg/kg in CMC-Rat-Kidney-5d

Organism: Rattus norvegicus
Source: Enrichr library DrugMatrix
Set type: genes differentially expressed in rat or human cells and tissues after a compound
Resource: https://ntp.niehs.nih.gov/drugmatrix/

Up-regulated or higher (290):
Tns1, Gucy1b2, Ndufs7, Pyroxd2, Rps19, Bcas2, Sft2d2, Rpp14, Trappc1, Snx2, Mrps9, LOC302085, Psat1, Akr1b1, Rab29, Anapc5, RT1-Da, Rere, S100a4, Ctnnal1, Hao2, Sytl2, Dync1li2, Ing4, Sult1c2a,
Psmd4, Oplah, L1cam, Parl, Pbld1, Clp1, Rbbp7, Gatm, Prlr, Ldhd, Cryz, Tff3, Atg101, Smagp, Wfdc2, Srsf5, Umod, Eef1b2, Pecr, Serp1, Puf60, Ppp1ca, Mob4, Sypl1, Clcnka,
Slc4a11, Cops9, Plod2, Mgst1, Pdia3, Prpsap2, Mrpl52, Exosc5, Myadm, Upb1, Plau, Prr14l, Plpp3, Wbp2, Syvn1, Mtmr11, Plet1, Comt, Banf1, Abcb10, Gstp1, HIST1H4B, Tspan8, S100a1, Calm3,
Sat2, Tsc22d4, Emc2, Lamp1, Sec11a, Fbln5, St3gal6, Copz1, Cyp4a8, Adamts1, Rtl8a, Btf3, Nr1d2, Cdip1, Bgn, Ndufb11, Tpt1, Nupr1, Manba, Cdkn1c, Rhog, Eif5, Atp5f1a, Lrpap1, Mrpl41,
Osgin1, Dusp7, Laptm4b, Epcam, Mrpl30, Palm2akap2, Serf2, Clic2, Sdcbp, Ppp2cb, Nfib, Rps8, Akr7a3, Slco4a1, Fmnl3, Gclc, Hnmt, Nme3, Uhrf2, Prom1, Uso1, Rpsa, Rab11b, Rdh16, Ncbp1,
Tceal9, Khk, Ube2b, Lamtor4, Egln1, Bri3, Minpp1, Sumo3, Arl1, Tbca, Acaa2, Thada, Pkig, Ldhb, Park7, Gpx3, Aadat, Agtrap, Tubb4b, Ntmt1, Sft2d1, Rnf10, Atp6ap2, Ca2, Slc3a1,
Ermp1, Psenen, Rps17, Entpd4, Ctdsp1, Mrpl17, Gstt3, Mal2, Ccdc47, Crb3, Rbpms2, Ctsl, Med20, Hspa5, Ggh, Iah1, Fst, Fahd1, Folr1, Psmd6, Dst, Tpm4, Tes, Cycs, Cavin1,
Abhd14b, Slc25a45, Hmgn3, Cth, Septin4, Mrps12, Tspan3, Lypla2, Rida, Cxxc5, Pgam1, Aqp4, Bsg, Dusp2, Gstm1, Fbxo9, Ugdh, Pacc1, Arid2, Acss2, Cdc42, Atp1b3, Coa5, Mxd4, Spp1,
Ddx6, LOC103690178, Tmem50a, Glul, Acta2, Spon1, LOC690109, Cxcl12, Swi5, Cryab, Phb2, Sdhb, Mtarc2, Rps3a, Cdh1, Secisbp2l, Commd8, Tmem205, Slco1a8, Esd, Arl2bp, Thnsl2, Lyplal1, Pdzk1ip1, Cnn3,
Vamp2, Calb1, Snw1, Ethe1, Tmem176a, Cpne3, Cndp1, Rnf5, Ciapin1, Bckdhb, Tle2, Sostdc1, Bkgd, Rnf181, Atp5f1c, Hmgn1, Capg, Eif3g, Fbxw11, Id3, Cops6, Gclm, Bex3, Wls, Bnip3l,
Mrps25, Plekhb2, Ctsh, Ptpn11, Rab5if, Mecom, Mrps33, Hsbp1, Atp5mc3, Rraga, Hk1, Atp6v0b, Pcbp1, Emc3, Psma1, Acsm2, Copg1, Anxa5, Mllt6, Pttg1ip, Nit1, Tsen34, Prdx1, Pth2r, Cisd1,
Atp5f1d, Mrps18b, Mrpl42, Dnajc8, Rps20, Aldh6a1, Ubl3, Cr1l, Sf3b2, Pole4, Hspa8, Itm2c, C13h1orf116, Larp4b, Slc7a12

Down-regulated or lower (310):
Ca3, Pah, Sik1, Ifngr1, Tmem14c, Ddc, Nrep, Mrpl9, Srrm2, Son, Tob2, Elmo2, Mgll, Ndrg1, Rin2, Vdac2, Smad5, Ldhal1, Bmal1, Ahcy, Rbis, Ccl6, Dcxr, Mgp, Pnpla2,
Samm50, Prxl2b, Fh, Cnpy3, Ibsp, Popdc2, Enpep, Dio1, Alas2, Shmt2, Ltap1, Hadhb, Kmt2b, Ivd, Slc29a3, Commd9, Gamt, Rpl6, Scnm1, Tagln2, Trak1, Jun, Ndufa10l1, Mpc1, Nr0b2,
Serpini2, Sephs1, Fahd2a, Inhbe, Selenop, Ninj1, Pi4ka, Rab17, Aspa, Wsb2, Rhoa, Nr1h3, Ctsd, Sparc, Agxt2, Sephs2, Pck1, Ndufv2, Depp1, Zfx, Rps15, Echdc2, Babam2, Dars1, Pts,
Slc25a25, Acads, Atp6v0e2, Espn, Gc, Dapk1, Adora3, Rab11a, Slc16a1, Dus1l, Etnk1, Lmcd1, Acadm, Grhpr, Acy1, Tacr1, Fbp1, Ucp1, Sult1a1, Ren, Bpgm, Cyb5a, Rpl12, Txn1, Nedd8,
Faap24, Mrps5, Anxa1, Igfbp5, Prodh2, Scamp4, Guk1, Arrb2, Rnh1, Mdh2, Gldc, Btg2, Naxe, Pxmp4, Crocc, Cmbl, Cyp2e1, Furin, Stx7, Slc22a2, Txndc15, Pgk1, Fabp4, Atp5mc1, Akr1a1,
Hrg, Egf, Fxyd2, Igsf11, Rps6, Sod2, Zfp36, Hspe1, Ndfip1, Ghdc, Cdkn2c, Ankrd13c, Tfrc, Slpi, Psmc2, Nudt4, Cox7b, LOC100125365, Rack1, Cebpd, Sgta, Chmp5, Crtap, Ephx2, Tmem51,
Atp5mf, Hmga2, Rpl23, Cdhr5, Cmtr1, Tmed7, Eps8, Cox8b, Psma5, Aldh3a2, Ak3, Tln1, Atp1b1, Echs1, Col6a3, Per1, Clk4, Pklr, Apoe, Pop5, RGD1564906, Gnmt, Sh3tc2, Rps11, Gadd45a,
Churc1, Mcrip2, Pmpca, Apoo, Ppm1b, Tsc22d3, Irf2bpl, Phpt1, Echdc1, Pcca, Tmem252, Slc22a12, Rbp1, Psmb3, Golga7, Sar1b, Pitpnb, Mif, Khdc4, Slc37a4, Txnip, Oxa1l, Fkbp1a, Ndufb10, Abca2,
Mpdu1, Snrnp27, Atp5mc2, Pdcd6ip, Nlgn2, Tfam, Ces1e, Cltrn, Sae1, Spp2, Mrpl15, Myh9, Prodh1, Ces1c, Lrp2, Bpnt1, Cox10, Anpep, Macroh2a1, Isyna1, Vps51, Acadl, Apcs, Plaat3, Psmd2,
C1qc, Ptcd3, Ola1, Slc19a1, Mmp9, Ifrd1, Zdhhc16, Pnrc1, Lage3, Urod, Selenof, Rps10, Herpud1, Ndufb5, Sptbn1, Hnrnpk, Zfp36l1, Msrb1, Ip6k1, Trim28, Kat14, Gpm6a, Prkra, Ddit4l, Cnppd1,
Capn15, Cfl1, Fth1, Fmc1, Acadvl, Slc25a10, Ankrd46, Resf1, Haao, Tmed2, Cpeb4, Inmt, Man2c1, Smpd1, Clpx, Pals1, Retsat, Dgkg, Grpel1, Map4k3, Decr1, G6pc1, Psma6, Brox, Cidea,
Defb1, Ipo7, Acly, Dstn, Vps25, Mpst, Ostf1, Ndufb8, Cnot10, Use1, Ldha, Rpl10a, Nme2, Klf9, Mrpl16, Stt3b, Eef2, Cisd3, Ccn2, Prph, Anp32a, Tmem50b, Psma2, Mapt, Fos,
Flna, Sert1, Ube2j2, Uqcrh, Amfr, Rfx7, Tmed9, Psph, Pnp, Cope
